Organism: Homo sapiens
Source: Enrichr library L1000 Kinase and GPCR Perturbations
Set type: genes differentially expressed after knockdown, knockout, mutation or overexpression of the named gene
Resource: https://clue.io/

Up-regulated or higher (300):
HDLBP, SLC25A42, UBA1, IFT140, EEA1, TEAD3, RPLP2, KRTAP4-7, RASSF8, C5, GNRH2, PKNOX1, MCM3AP, CHRNA9, HTR2C, PIDD1, ANK1, GRK4, IFI16, BRF1, GBF1, BZW2, GRIN1, ADORA1, TBC1D22A,
GPR4, FAM215A, ZNF768, ACADL, FOXL1, KCTD13, DGKB, MKRN3, POFUT1, GDNF, SMAD2, JMJD6, ERC2, CRACDL, PCGF2, LOC100129648, TTI1, MAFK, EPN3, MMP1, HOXC8, TMEM238L, TUBGCP2, RPS6KB1, SERPINB3,
TSGA10, SMARCD2, MYL7, TUBB7P, DDIT4, IDH3G, SSTR1, CRP, FAS, PMCH, CYP4F2, SDK2, WIZ, AGRN, MAP1LC3C, CLK3, RFPL3S, AP1G2, STXBP2, EFCAB6, ESRRB, CEP135, KRT19P2, GTF2F2, SYT5,
NGB, ATRX, CHEK1, TMEM258, CDH8, SLC16A8, YJU2B, MTRF1, MRTFA, TNKS2, SAA4, KATNIP, IGLV6-57, FASN, RAB2A, ENG, DRD2, DOC2A, SSTR5, AXIN1, ZNF143, ANKMY1, CC2D1A, GAPDHS, RET,
CXCL2, PPP1R3A, MAST3, MAPK9, WDFY3, INSIG1, HOXA4, RUNX1, PHC3, STK3, BLCAP, RBBP9, RAD50, MUSK, CACNA1B, VPS13D, CEBPZ, DBH, MAPK8IP3, TDP2, PRPF40A, CDKL5, PDX1, PGAM1, MXD4,
PDE4A, LOC100294145, COIL, CDK5R2, MYOZ3, ALDOC, DPYS, SOAT2, PGAP6, WAPL, RGR, SEC31A, ENTREP2, NBR2, CBLB, TTLL12, PDYN, TBC1D2, RNLS, STAM2, CLCN2, PFDN4, HABP4, ABO, IL18BP,
PNPLA2, ERO1A, GPR25, RRN3, VCP, WDR45, SOX4, LPAR4, TMEM74B, CLUH, IER3, GGA1, ST7, HOMER2, PTGFR, DMTF1, LOC400084, LARP4B, PLLP, IZUMO4, HTR7, SLC9A1, PNP, ACOT9, HOXA6,
GPC1, PPP1CA, CHRND, MAPKBP1, SPAG8, POP1, CXCR2, UPK3B, ANKRD11, COX6A2, NPHP1, CACTIN, USP9X, PNPLA6, LPCAT1, IFNA6, DNAJC13, ACTA1, SYT17, GDF11, DECR1, TEX28, ADI1, HLA-A, TNFAIP8,
HLA-DQB1, OR7A10, SGCA, DGCR8, MTERF1, SPEF1, ASMT, DMXL2, IGFALS, ZNF280D, MVP, PHGDH, CCT8L2, PBRM1, MGAT5, PTPN12, BNIP2, LIPA, TSEN2, UBE2D1, HTR1A, CCDC181, RAP1GAP, CHD3, CORO7,
HSF2BP, AARS1, NUDT13, GNL3LP1, EXOC2, ARHGAP26, PAPPA, CHRNB2, HCN2, WASL, PPARD, NPAS1, GEMIN7, IL12A, PDIA2, PRLH, MEAK7, FBXL18, ACTN1, POLR2F, TXLNG, NTHL1, SAP130, TRMT9B, MARCHF7,
DAPK1, FGF8, KDM3A, PSMD9, LDHA, ATP2B3, TMEM212, TRAPPC3, PSMD13, LOC100287590, OTOF, RNF187, GNAI2, STAU1, TRMT1L, DAXX, MADD, CBX3, DSN1, NOVA2, SLC6A11, WDR7, TLR4, MSH3, PLSCR3,
TXNRD3, FSCN2, PDCD11, CHRNB1, MMS19, LRFN3, GP5, NKX6-1, FDFT1, CACNB1, RBMXL2, RASSF7, FOXD3, AMBRA1, PLEKHJ1, MYOZ2, HEXA-AS1, RPUSD2, NOL12, CAMK2B, HOXD9, SLC37A4, RFX1, MAP2K5, JUND

Down-regulated or lower (300):
RIC3, RPH3A, DSCR4, RPS29, TNFRSF13B, FPR1, BMPR1A, KRTAP2-4, RPS12, FOLR2, C11orf58, CRMP1, RBBP6, RPS3, NMBR, CRYGD, PTDSS2, TBR1, EPN2, EDRF1, SLC5A7, SEZ6L, SLC1A2, COL8A1, TAS2R16,
POLQ, HDHD5, GET3, OR2S2, UROS, ACTL8, ACHE, OR7E24, RPS10, PHEX, SLC35F6, PPIL2, FPR2, ADAMTSL4, RPS19, KLRD1, TM9SF1, DRG2, PTPRJ, DIP2C, EIF4G2, ARL2, ZBTB5, RBM12B-AS1, CDC25C,
SNRNP40, RPL41, PIMREG, KLF4, COX10, ENDOU, TCEAL1, HCRTR1, RPS8, TMPRSS2, SLC25A20, RPS4X, LSR, H4C5, LOC441601, OR1G1, TINF2, KLHL11, FRMPD4, RPLP1, EED, TOMM22, PPARA, RBP3, RECQL5,
PIGC, CEACAM3, MAGEL2, RPS24, SMU1, TTC13, IL1RAPL2, RPS13, TRPV5, GLRA1, CDC23, NSUN7, VCPIP1, RPS15A, ACTG1, SEC31B, SOS2, SIRPB1, DSCC1, TRMT61A, KIAA0509, ST6GAL1, DDX10, FAM153A, PKD1L1-AS1,
DHX34, BSCL2, CPSF4, CNOT2, OSBPL2, NR6A1, OR1D2, DGKD, NOC4L, HYDIN, MPP3, TGOLN2, EPB41L4B, CINP, KRTAP1-3, TCP10L3, TLE1, ARID5A, ZNF586, GYPA, ATAD5, CSRNP2, AKAP4, FLJ20712, PPIA,
TASOR, PRPH2, RPS18, CTAGE1, RNF185, UBTF, ARHGAP35, CHRM5, SRBD1, NCLN, HECW1, PDPR, LOC282997, H3C1, GPR3, OSBPL10, APOO, KIR2DS2, LYPD1, QKI, OR10J1, ATP10A, SLC13A3, PIN1, GPR12,
CDK4, DPF1, UNC5B, CATSPERG, CCNT2, SCAF11, NAA35, FUBP1, GRM6, EDC3, SLC43A1, TRAFD1, PSMA5, SERPINB6, KIF13A, ZNF286A, MRPS16, ATP5MJ, LGALS13, ZNF132, WSCD1, TMEM183A, ZNF362, LMOD1, ZNF174,
GABRR2, NPY6RP, LINC01558, ZNF287, C3orf36, CCDC7, COA4, CMC2, LEMD3, MUM1, KLF17P1, HTR1D, E2F5, ZNF695, OR7A17, ZNF460, GLI2, IPO8, YY2, SRM, PPM1G, CYB561, FMO6P, EXOSC2, RPLP0,
ULK2, POLR2C, RFC5, ZNF835, MUTYH, NADK, SLC34A1, CCDC87, PCDHB6, TAS2R1, RPL23A, STMN4, CDC20, RBM6, CDC7, NCKIPSD, PFDN5, CAB39, CLN6, RFC1, LRRC41, POMGNT1, BRMS1, USP1, NUP85,
CPB1, DNM1L, SLC25A38, GPR52, GPC5, SOCS7, CYP4A22, SYCP1, SUZ12, ECD, ATP6V0A2, MAS1, MAPK8IP2, FOXN3-AS2, TMEM50A, OGFOD1, HSPA12A, RPL32, N4BP2L1, ZNF510, DKK3, EEF1A1, MCHR1, PRDM5, BUB1,
OCLN, YTHDC2, CNR1, THTPA, ANKRD34C, DNA2, OR7A5, FNTB, CD40LG, FANCI, TIAM2, P4HTM, GP6, COLEC10, PRPS1L1, ACR, CCNF, NXF1, ABCC2, SCARB2, TEDC2, SLC35B1, PTGIS, RPS14, WWOX,
CENPC, NUCB2, H3C6, DGUOK, FAM184A, NRP2, ATP9B, MAGEB1, YIPF6, ARHGAP15, PDLIM1, POGK, FGF7, COLGALT2, HTR1E, GUCA1B, LYSET, RXYLT1, OR1F2P, CBLC, IQGAP2, SLC30A10, LETMD1, ENAH, H2AC13

Gene list: OR52B2 knockdown 96h PC3
